CPC005 HA1E 24H-dubinidine-10.0
Homo sapiens, Enrichr library LINCS L1000 Chem Pert

Set type: genes differentially expressed after treatment with a drug or compound
Resource: https://clue.io/

Up-regulated or higher (98):
- ABCB6 (ATP binding cassette subfamily B member 6 (LAN blood group))
- ACAD8 (acyl-CoA dehydrogenase family member 8)
- AKAP9 (A-kinase anchoring protein 9)
- AKR1C3 (aldo-keto reductase family 1 member C3)
- ALG8 (ALG8 alpha-1,3-glucosyltransferase)
- APOOL (apolipoprotein O like)
- ARF6 (ARF GTPase 6)
- ATP6V0A1 (ATPase H+ transporting V0 subunit a1)
- ATP6V0E1 (ATPase H+ transporting V0 subunit e1)
- CACNA1G (calcium voltage-gated channel subunit alpha1 G)
- CCND2 (cyclin D2)
- CDC14B (cell division cycle 14B)
- CDC27 (cell division cycle 27)
- CDH3 (cadherin 3)
- CEBPZ (CCAAT enhancer binding protein zeta)
- CEND1 (cell cycle exit and neuronal differentiation 1)
- CFTR (CF transmembrane conductance regulator)
- CINP (cyclin dependent kinase 2 interacting protein)
- CTNNAL1 (catenin alpha like 1)
- CXCR4 (C-X-C motif chemokine receptor 4)
- DDX3X (DEAD-box helicase 3 X-linked)
- DPF2 (double PHD fingers 2)
- DTNA (dystrobrevin alpha)
- DUSP7 (dual specificity phosphatase 7)
- DYNLT3 (dynein light chain Tctex-type 3)
- GGTLC1 (gamma-glutamyltransferase light chain 1)
- GPATCH8 (G-patch domain containing 8)
- H2BC8 (H2B clustered histone 8)
- H3C8 (H3 clustered histone 8)
- HAVCR1 (hepatitis A virus cellular receptor 1)
- HSPA13 (heat shock protein family A (Hsp70) member 13)
- HSPB6 (heat shock protein family B (small) member 6)
- IDS (iduronate 2-sulfatase)
- IGF1R (insulin like growth factor 1 receptor)
- IGHMBP2 (immunoglobulin mu DNA binding protein 2)
- IL16 (interleukin 16)
- IL5RA (interleukin 5 receptor subunit alpha)
- IL6ST (interleukin 6 cytokine family signal transducer)
- INO80B (INO80 complex subunit B)
- ITCH (itchy E3 ubiquitin protein ligase)
- ITGB1BP1 (integrin subunit beta 1 binding protein 1)
- ITM2B (integral membrane protein 2B)
- ITSN1 (intersectin 1)
- JAG1 (jagged canonical Notch ligand 1)
- JAK3 (Janus kinase 3)
- KCND3 (potassium voltage-gated channel subfamily D member 3)
- KCNK7 (potassium two pore domain channel subfamily K member 7)
- KIR3DL1 (killer cell immunoglobulin like receptor, three Ig domains and long cytoplasmic tail 1)
- KNG1 (kininogen 1)
- KPNB1 (karyopherin subunit beta 1)
- KRT5 (keratin 5)
- LHCGR (luteinizing hormone/choriogonadotropin receptor)
- LMX1B (LIM homeobox transcription factor 1 beta)
- MEAK7 (MTOR associated protein MEAK7)
- MOCS2 (molybdenum cofactor synthesis 2)
- MPP3 (MAGUK p55 scaffold protein 3)
- MVB12B (multivesicular body subunit 12B)
- NCK1 (NCK adaptor protein 1)
- NMT1 (N-myristoyltransferase 1)
- NR4A2 (nuclear receptor subfamily 4 group A member 2)
- OAT (ornithine aminotransferase)
- OGT (O-linked N-acetylglucosamine (GlcNAc) transferase)
- OLFML1 (olfactomedin like 1)
- OR7A5 (olfactory receptor family 7 subfamily A member 5)
- OSBPL7 (oxysterol binding protein like 7)
- PGGT1B (protein geranylgeranyltransferase type I subunit beta)
- PLEKHH3 (pleckstrin homology, MyTH4 and FERM domain containing H3)
- PLXNB2 (plexin B2)
- PRDM2 (PR/SET domain 2)
- PRPF4 (pre-mRNA splicing tri-snRNP complex factor PRPF4)
- PRR16 (proline rich 16)
- PRR5 (proline rich 5)
- PTMA (prothymosin alpha)
- PTPN21 (protein tyrosine phosphatase non-receptor type 21)
- RPA2 (replication protein A2)
- SNAP25 (synaptosome associated protein 25)
- SNHG20 (small nucleolar RNA host gene 20)
- SPR (sepiapterin reductase)
- TADA3 (transcriptional adaptor 3)
- TANK (TRAF family member associated NFKB activator)
- TAPBPL (TAP binding protein like)
- TBC1D1 (TBC1 domain family member 1)
- TFB2M (transcription factor B2, mitochondrial)
- TG (thyroglobulin)
- TMEM165 (transmembrane protein 165)
- TRAM2 (translocation associated membrane protein 2)
- ZNF365 (zinc finger protein 365)
- ZNF493 (zinc finger protein 493)
- ZNF783 (zinc finger protein 783)
- ZNF79 (zinc finger protein 79)
- ZNF821 (zinc finger protein 821)
- ZNF83 (zinc finger protein 83)
- ZNHIT2 (zinc finger HIT-type containing 2)
- ZNHIT6 (zinc finger HIT-type containing 6)
- ZWILCH (zwilch kinetochore protein)
- ZWINT (ZW10 interacting kinetochore protein)
- ZXDB (zinc finger X-linked duplicated B)
- ZXDC (ZXD family zinc finger C)

Down-regulated or lower (45):
- ABCG1 (ATP binding cassette subfamily G member 1)
- ADRB2 (adrenoceptor beta 2)
- ANKRD36BP2 (ankyrin repeat domain 36B pseudogene 2)
- ARHGAP35 (Rho GTPase activating protein 35)
- ASAP3 (ArfGAP with SH3 domain, ankyrin repeat and PH domain 3)
- ATXN7L1 (ataxin 7 like 1)
- BEX4 (brain expressed X-linked 4)
- CACNA1I (calcium voltage-gated channel subunit alpha1 I)
- CACNB1 (calcium voltage-gated channel auxiliary subunit beta 1)
- CASP1 (caspase 1)
- CASP2 (caspase 2)
- CD7 (CD7 molecule)
- CDK2 (cyclin dependent kinase 2)
- CLDN7 (claudin 7)
- CPSF1 (cleavage and polyadenylation specific factor 1)
- CSNK2A1 (casein kinase 2 alpha 1)
- CUL5 (cullin 5)
- DHRS2 (dehydrogenase/reductase 2)
- DICER1 (dicer 1, ribonuclease III)
- DNAH17 (dynein axonemal heavy chain 17)
- DNAJC4 (DnaJ heat shock protein family (Hsp40) member C4)
- DYNLL1 (dynein light chain LC8-type 1)
- EDNRB (endothelin receptor type B)
- EGR4 (early growth response 4)
- EN1 (engrailed homeobox 1)
- FAM163A (family with sequence similarity 163 member A)
- FDPS (farnesyl diphosphate synthase)
- FMO2 (flavin containing dimethylaniline monoxygenase 2)
- GULP1 (GULP PTB domain containing engulfment adaptor 1)
- HLF (HLF transcription factor, PAR bZIP family member)
- HTRA1 (HtrA serine peptidase 1)
- IDH2 (isocitrate dehydrogenase (NADP(+)) 2)
- LHFPL6 (LHFPL tetraspan subfamily member 6)
- LOC220594
- NALF2 (NALCN channel auxiliary factor 2)
- NOS3 (nitric oxide synthase 3)
- NTRK2 (neurotrophic receptor tyrosine kinase 2)
- PPP2R5D (protein phosphatase 2 regulatory subunit B'delta)
- PRB1 (proline rich protein BstNI subfamily 1)
- RETREG2 (reticulophagy regulator family member 2)
- REX1BD (required for excision 1-B domain containing)
- ST3GAL5 (ST3 beta-galactoside alpha-2,3-sialyltransferase 5)
- STAMBP (STAM binding protein)
- TMEM109 (transmembrane protein 109)
- WDR26 (WD repeat domain 26)
